Gene list: CPC014 VCAP 6H-s1080-10.0
Species: Homo sapiens
Database: Enrichr library LINCS L1000 Chem Pert
Set type: genes differentially expressed after treatment with a drug or compound
Resource: https://clue.io/

Up-regulated or higher (10):
- C1QA (complement C1q A chain)
- CCKBR (cholecystokinin B receptor)
- CGREF1 (cell growth regulator with EF-hand domain 1)
- DENR (density regulated re-initiation and release factor)
- IGHM (immunoglobulin heavy constant mu)
- NPY (neuropeptide Y)
- PAGR1 (PAXIP1 associated glutamate rich protein 1)
- PTPRC (protein tyrosine phosphatase receptor type C)
- SLC25A46 (solute carrier family 25 member 46)
- STUM (stum, mechanosensory transduction mediator homolog)

Down-regulated or lower (14):
- AKR1C1 (aldo-keto reductase family 1 member C1)
- ANGPT2 (angiopoietin 2)
- CARTPT (CART prepropeptide)
- CRB1 (crumbs cell polarity complex component 1)
- CXCR1 (C-X-C motif chemokine receptor 1)
- DNAJC4 (DnaJ heat shock protein family (Hsp40) member C4)
- DOCK5 (dedicator of cytokinesis 5)
- DSN1 (DSN1 component of MIS12 kinetochore complex)
- IER3IP1 (immediate early response 3 interacting protein 1)
- LILRB3 (leukocyte immunoglobulin like receptor B3)
- OR10J1 (olfactory receptor family 10 subfamily J member 1)
- PLXNA1 (plexin A1)
- RNPS1 (RNA binding protein with serine rich domain 1)
- TMEM258 (transmembrane protein 258)
